Organism: Homo sapiens
Source: Harmonizome dataset NIBR DRUG-seq U2OS MoA Box Gene Expression Profiles
Set type: drug perturbation
Association: gene-drug perturbation associations by differential expression of gene following drug perturbation
Measurement: gene expression by RNA-seq

Increased expression (7):
- VIM (vimentin)
- ERVW-1 (endogenous retrovirus group W member 1, envelope)
- RPS16 (ribosomal protein S16)
- RPS4X (ribosomal protein S4 X-linked)
- RPS13 (ribosomal protein S13)
- RPS23 (ribosomal protein S23)
- RPL23 (ribosomal protein L23)

Decreased expression (48):
- POLR2E (RNA polymerase II, I and III subunit E)
- SNRPB (small nuclear ribonucleoprotein polypeptides B and B1)
- MFGE8 (milk fat globule EGF and factor V/VIII domain containing)
- GAPDH (glyceraldehyde-3-phosphate dehydrogenase)
- TIMM17B (translocase of inner mitochondrial membrane 17B)
- TSPAN4 (tetraspanin 4)
- TMEM109 (transmembrane protein 109)
- EIF5AL1 (eukaryotic translation initiation factor 5A like 1)
- CCDC85B (coiled-coil domain containing 85B)
- PTOV1 (PTOV1 extended AT-hook containing adaptor protein)
- ERI3 (ERI1 exoribonuclease family member 3)
- LMNA (lamin A/C)
- EDF1 (endothelial differentiation related factor 1)
- ZFPL1 (zinc finger protein like 1)
- KRT81 (keratin 81)
- ADRM1 (ADRM1 26S proteasome ubiquitin receptor)
- RANGAP1 (Ran GTPase activating protein 1)
- TAGLN2 (transgelin 2)
- CCNI (cyclin I)
- KAT2A (lysine acetyltransferase 2A)
- EXOSC5 (exosome component 5)
- FUOM (fucose mutarotase)
- CSDC2 (cold shock domain containing C2)
- CSRP1 (cysteine and glycine rich protein 1)
- CD81 (CD81 molecule)
- SSNA1 (SS nuclear autoantigen 1)
- CD320 (CD320 molecule)
- PEX14 (peroxisomal biogenesis factor 14)
- NDUFB10 (NADH:ubiquinone oxidoreductase subunit B10)
- CDC37 (cell division cycle 37, HSP90 cochaperone)
- MICOS13 (mitochondrial contact site and cristae organizing system subunit 13)
- P4HB (prolyl 4-hydroxylase subunit beta)
- RPUSD3 (RNA pseudouridine synthase D3)
- STUB1 (STIP1 homology and U-box containing protein 1)
- SRMS (src-related kinase lacking C-terminal regulatory tyrosine and N-terminal myristylation sites)
- NKIRAS2 (NFKB inhibitor interacting Ras like 2)
- PDZD2 (PDZ domain containing 2)
- KRT17 (keratin 17)
- MYO1E (myosin IE)
- CUEDC2 (CUE domain containing 2)
- ATAD3A (ATPase family AAA domain containing 3A)
- GTF3C5 (general transcription factor IIIC subunit 5)
- TRIOBP (TRIO and F-actin binding protein)
- MAP2K2 (mitogen-activated protein kinase kinase 2)
- MRPL12 (mitochondrial ribosomal protein L12)
- LINC02762 (long independently transcribed non-coding RNA 2762)
- RRAS (RAS related)
- CNPY3 (canopy FGF signaling regulator 3)

Gene set: AW-14-3219_0.1uM
Dose=0.1uM, 8-Chloro-5-methyl-11-(piperazin-1-yl)-5H-dibenzo[b,e][1,4]diazepine, Dopamine D2 Agonists;Muscarinic M1 Agonists targeting CHRM1, DRD2 (Novartis, 11186453)
Link: https://pubchem.ncbi.nlm.nih.gov/compound/11186453
